tiletamine-7311
Homo sapiens, Harmonizome dataset CMAP Signatures of Differentially Expressed Genes for Small Molecules

Set type: small molecule perturbation
Association: gene-small molecule associations by differential expression of gene following small molecule perturbation
Measurement: gene expression by microarray

Increased expression (99):
- AASS (aminoadipate-semialdehyde synthase)
- ABCA2 (ATP binding cassette subfamily A member 2)
- ABCB9 (ATP binding cassette subfamily B member 9)
- ABHD2 (abhydrolase domain containing 2, acylglycerol lipase)
- ACVR1B (activin A receptor type 1B)
- AGMAT (agmatinase (putative))
- ALDH7A1 (aldehyde dehydrogenase 7 family member A1)
- APBB3 (amyloid beta precursor protein binding family B member 3)
- ARHGAP35 (Rho GTPase activating protein 35)
- ARNT (aryl hydrocarbon receptor nuclear translocator)
- BAZ1B (bromodomain adjacent to zinc finger domain 1B)
- BAZ2A (bromodomain adjacent to zinc finger domain 2A)
- BRWD1 (bromodomain and WD repeat domain containing 1)
- BTG2 (BTG anti-proliferation factor 2)
- BTN3A1 (butyrophilin subfamily 3 member A1)
- CA9 (carbonic anhydrase 9)
- CCDC198 (coiled-coil domain containing 198)
- CD4 (CD4 molecule)
- CD58 (CD58 molecule)
- CDK10 (cyclin dependent kinase 10)
- CDK3 (cyclin dependent kinase 3)
- CDKAL1 (CDKAL1 threonylcarbamoyladenosine tRNA methylthiotransferase)
- CEP162 (centrosomal protein 162)
- CES3 (carboxylesterase 3)
- CFAP410 (cilia and flagella associated protein 410)
- COL21A1 (collagen type XXI alpha 1 chain)
- CXCL3 (C-X-C motif chemokine ligand 3)
- FAM174B (family with sequence similarity 174 member B)
- FARP2 (FERM, ARH/RhoGEF and pleckstrin domain protein 2)
- FGF1 (fibroblast growth factor 1)
- FGFR1 (fibroblast growth factor receptor 1)
- FLJ11292
- GNAL (G protein subunit alpha L)
- H1-4 (H1.4 linker histone, cluster member)
- H2AC18 (H2A clustered histone 18)
- HDHD3 (haloacid dehalogenase like hydrolase domain containing 3)
- HERC6 (HECT and RLD domain containing E3 ubiquitin protein ligase family member 6)
- HNRNPA3P1 (heterogeneous nuclear ribonucleoprotein A3 pseudogene 1)
- HOXA4 (homeobox A4)
- INPP5J (inositol polyphosphate-5-phosphatase J)
- IPO8 (importin 8)
- JAG2 (jagged canonical Notch ligand 2)
- JMJD6 (jumonji domain containing 6, arginine demethylase and lysine hydroxylase)
- KIF13A (kinesin family member 13A)
- KLHL20 (kelch like family member 20)
- KLRG1 (killer cell lectin like receptor G1)
- LINC00260 (long independently transcribed non-coding RNA 260)
- LRRC61 (leucine rich repeat containing 61)
- MAP7 (microtubule associated protein 7)
- MBL1P (mannose binding lectin 1, pseudogene)
- MIIP (migration and invasion inhibitory protein)
- MLX (MAX dimerization protein MLX)
- MTRF1L (mitochondrial translation release factor 1 like)
- MTUS1 (microtubule associated scaffold protein 1)
- NGDN (neuroguidin)
- NINJ1 (ninjurin 1)
- NR1H4 (nuclear receptor subfamily 1 group H member 4)
- NRCAM (neuronal cell adhesion molecule)
- PALM (paralemmin)
- PARM1 (prostate androgen-regulated mucin-like protein 1)
- PBXIP1 (PBX homeobox interacting protein 1)
- PICALM (phosphatidylinositol binding clathrin assembly protein)
- PKP3 (plakophilin 3)
- PLA2G3 (phospholipase A2 group III)
- PLCH1 (phospholipase C eta 1)
- PPIL2 (peptidylprolyl isomerase like 2)
- PPP1R3C (protein phosphatase 1 regulatory subunit 3C)
- PTGIS (prostaglandin I2 synthase)
- PTPN21 (protein tyrosine phosphatase non-receptor type 21)
- RAP1GAP (RAP1 GTPase activating protein)
- RAPGEF2 (Rap guanine nucleotide exchange factor 2)
- RASSF1 (Ras association domain family member 1)
- REST (RE1 silencing transcription factor)
- RNF122 (ring finger protein 122)
- RRAGB (Ras related GTP binding B)
- RUNX1 (RUNX family transcription factor 1)
- RUNX1T1 (RUNX1 partner transcriptional co-repressor 1)
- SCAPER (S-phase cyclin A associated protein in the ER)
- SEMA3C (semaphorin 3C)
- SENP3 (SUMO specific peptidase 3)
- SIRT6 (sirtuin 6)
- SLC25A28 (solute carrier family 25 member 28)
- SPTAN1 (spectrin alpha, non-erythrocytic 1)
- STRA6 (signaling receptor and transporter of retinol STRA6)
- SYNE1 (spectrin repeat containing nuclear envelope protein 1)
- SYT17 (synaptotagmin 17)
- TAF5L (TATA-box binding protein associated factor 5 like)
- TCOF1 (treacle ribosome biogenesis factor 1)
- TEDC2 (tubulin epsilon and delta complex 2)
- TMEM63A (transmembrane protein 63A)
- TNFRSF25 (TNF receptor superfamily member 25)
- TOP3A (DNA topoisomerase III alpha)
- TRAF4 (TNF receptor associated factor 4)
- TUSC3 (tumor suppressor candidate 3)
- UBOX5 (U-box domain containing 5)
- ZER1 (zyg-11 related cell cycle regulator)
- ZNF224 (zinc finger protein 224)
- ZNF286A (zinc finger protein 286A)
- ZNF768 (zinc finger protein 768)

Decreased expression (98):
KYAT1 ISYNA1 PACSIN3 AKR1B1 CFAP69 F3 DNMBP ZNF37BP HSD3B2 TDRD7 ANKRD36 SRD5A3 GNA13 SERPINB8 FGD6 MED9 SLC35C1 FKBP1B ZNF180 ZNHIT2 CST6 MPP3 ERN2 MNX1 HIVEP3
MOXD1 ACAD10 FAM53B BTF3P12 ATAD2B SIPA1 STX1A MBTPS2 MFGE8 TRMT2A POU2F1 DGCR11 YY2 SLC20A2 NXPH4 TBP C3orf52 THOP1 CINP KLF13 CBX8 ELOVL4 MNS1 SLC8B1 FBXL15
CCRL2 ARMCX2 DLK1 CCP110 TM7SF2 MLYCD MED15 MMP13 HYMAI HDAC4 TBXAS1 KPTN FGD1 CAPN5 SFT2D2 PARD6A SEC61A2 KBTBD4 GPR3 PTK6 EPN3 AUNIP DRC8 PAM16 MRNIP
H3C8 STAR WDR19 ADPRM MYL5 CNGB3 DEF6 TUBA3C COQ4 LYPD1 CAPN15 PCDHGB5 HSPB8 ARHGEF5 MX1 ZNF8 FSD1 C1orf56 VPS33A CYP17A1 CEP97 HOMER2 FPGS
